# Bexarotene

Organism: Homo sapiens
Source: Enrichr library LINCS L1000 Chem Pert Consensus Sigs
Set type: genes differentially expressed after treatment with a drug or compound
Resource: https://maayanlab.cloud/sigcom-lincs/#/Download

Up-regulated or higher (246):
ABCC5, ACKR3, ACTL6A, ADA, ADAM9, ADGRG6, ADIPOQ, AEBP1, AGL, ALDH1A3, AMIGO2, ANGPTL2, ANGPTL4, ANXA10, APBB2, APOBEC3B, ASPN, ATP13A3, ATP8B1, AXL, BGN, BHLHE41, BMI1, BMPR1A, C1QTNF3,
C2CD5, CASD1, CASP2, CASP6, CCDC86, CCL2, CCL8, CCN2, CCN3, CCN5, CCNB2, CCNL1, CD163, CD36, CDC20, CDCA4, CFD, CHST15, CILP, CLEC2B, COL10A1, COL16A1, COL3A1, COL4A5, COMMD8,
COMP, CPB1, CRABP2, CREB1, CTSK, DACT1, DAPK1, DCN, DDX3X, DHRS2, DICER1, DLC1, DMXL2, DNAJB14, DOCK4, DPP4, DSE, EDRF1, EIF5A, ELF4, ELP1, ENC1, EPYC, ESR1, EVI2A,
FAM13B, FAM3C, FAP, FBP1, FBXW12, FGL2, FKBP14, FN1, FNDC3B, FRZB, FST, G3BP1, GAS1, GATA6, GINS1, GLS, GPER1, GPX3, GREM1, HAUS2, HELLS, HK2, HNRNPL, HNRNPR, HOXA5,
HOXB2, HOXB7, HOXC10, HOXC6, HSD17B2, HSPG2, IFNAR2, IKBKE, IL1A, IL1B, ING3, ITGAE, KANK1, KAZN, LACTB2, LAMA4, LAMP5, LGALS3BP, LIMA1, LOXL2, LPAR2, LRRC15, LRRC17, LUM, LXN,
LYZ, MAP7, MCAM, MCOLN1, MEIS2, MELK, MEST, MGAT2, MGP, MICALL1, MMP11, MMP2, MN1, MSANTD2, MYBL1, MYD88, MYOC, MYOF, NBL1, NBPF10, NCOA2, NDC80, NID2, NME1, NOTCH1,
NOTCH2, NOTCH2NLA, NREP, NRIP1, NVL, OAT, OSR2, P2RX5, PCK1, PCLAF, PCNA, PCSK5, PDGFRA, PDGFRL, PDLIM3, PDZRN3, PEG3, PHTF2, PIM1, PKNOX2, PLAC8, PLAT, PLK2, PLS1, PLXNC1,
PMP22, POLE2, PPARG, PPFIBP1, PPP1R13B, PRKAR2B, PRR11, PTGIS, PTPRE, PYCARD, RAB20, RCAN2, RECQL, REV3L, RFX5, RIN2, RND3, RNF139, RPS6KA5, RRS1, RTN2, RUNX1, S100A8, SCUBE2, SERPINA5,
SERPINB2, SFRP1, SFRP4, SLC16A6, SLC20A1, SLC29A1, SLC30A1, SLC35D1, SMC1A, SNX10, SPOCK1, SPON1, ST3GAL5, SYNPO, TAGLN, TASOR2, TCF4, TES, THAP11, THBS1, THBS2, TMEM123, TMEM135, TMEM14A, TMEM45A,
TMPRSS3, TMX1, TNFAIP6, TNS3, TPD52, TPM2, TRIM14, TVP23B, TYROBP, UCP2, UPK1B, UPP1, VDAC1, VNN1, VRK1, VTCN1, WWTR1, ZHX2, ZMIZ1, ZNF160, ZNF721

Down-regulated or lower (250):
ABCC3 ABCC6 ACKR1 ACOT9 ADIRF AFTPH AGR2 AGT AHCYL1 ALCAM ALDH6A1 AMACR ANK3 ANO10 ANXA3 AOC1 AQP1 AQP4 AREG ARG1 ASCL1 ATP1A1 ATP6V1D AUTS2 AZGP1
BAG3 BBOX1 BIN1 CALCRL CAMK2G CAPG CAPNS1 CAVIN2 CD44 CD59 CDC25B CDKN1A CEACAM6 CH25H CHGB CHI3L1 CKB CLCN3 CLDN10 CNTNAP2 COL8A1 COX4I1 CREB3L1 CRK CRYL1
CST1 CST3 CX3CL1 CXADR CXCL13 CYBRD1 CYCS DAXX DCTN2 DDAH1 DDAH2 DDT DDX3Y DHCR24 DHTKD1 DIRAS3 DLST DSG1 DSP DUSP2 E2F2 EIF1AY EIF2AK1 ELL2 ENO2
ENPP2 EPAS1 ERGIC3 ERP29 ETNPPL FABP7 FAM107A FAM171A1 FAXDC2 FBXW7 FGA FGB FGF2 FGFR3 FGG FGGY FKBP5 FOLR1 FOXA2 FXYD5 GADD45B GAP43 GLO1 GNAI1 GNAS
GNG5 GPI GRB7 GRIA2 GSTP1 GUK1 HEPH HLF HMGCS2 HP HPGD HSD11B2 HSPA2 HSPB1 HYAL1 ID1 ID2 ID4 IDH2 IFITM1 IGFBP4 IRS2 ITGA6 ITGB4 KCNJ16
KDM5D KLF2 KLF4 KLF5 KRT1 KRT14 KRT5 KYAT3 LAMP3 LEFTY1 LGR5 LRRN3 LTA4H LTF LY6D LY6G6D MAN2A1 MAP2K6 MARCKS MBOAT2 MDH1 MFAP3L MKNK2 MMP12 MSMO1
MUC5B MXI1 MYBPC1 MYT1L NACC2 NDNF NDRG2 NEBL NELL2 NFIC NOX1 NPDC1 NQO2 NR4A1 NR4A3 NUDT4 OXA1L OXTR PADI2 PAH PAQR6 PCCA PCDH9 PDE4B PDZK1IP1
PEA15 PEBP1 PENK PER1 PF4 PGAM1 PGAP3 PI3 PIP5K1B PKM PLPP3 PMP2 PNKP PODXL PON3 PPP1R16B PRMT1 PRODH PSIP1 PTX3 PVALB QPCT R3HDM2 R3HDM4 RBPJ
RELB RELN RGCC RNF167 RNF187 RPN2 RPS4Y1 RUNX3 S100A10 S100A7 S100P SAP18 SCNN1A SERF2 SERPINA1 SERPINB5 SERPINI1 SH3GL2 SLC26A3 SLC2A3 SLC6A14 SLC7A1 SLC7A11 SLPI SNAP25
SPOCK2 SPP1 STMN2 TACSTD2 TAGLN2 TAL1 TARBP1 TFF1 TFPI TGFBR2 TGM2 TJP2 TNFRSF11B TNNC1 TPST2 TRAPPC3 TUBA4A TUBB2A TUBB2B UGT2B28 USP9Y VSNL1 WFDC2 YPEL5 ZBTB16
